Organism: Homo sapiens
Source: CM4AI KOLF21J CRISPRi Gene Perturbation Atlas, Harmonizome

Up-regulated genes (231):
AADAT, AANAT, ABCG5, ACR, ACTL10, ADAMTS18, AFF1, AJM1, AKAIN1, ALDH8A1, ALG13, ALOX15B, ALOXE3, ANKRD2, ANXA1, APOB, ASB10, ASB5, ATOH1, ATP6V0D2, B9D1, BCL2L15, BTBD19, C13orf46, C16orf89,
C1R, C2orf78, C2orf80, C6, CABP5, CALML6, CAPSL, CCDC13, CCNB3, CCNI2, CCNT1, CCR6, CDHR5, CDRT4, CEACAM16, CEMP1, CEP295NL, CEP76, CES4A, CFAP276, CFAP299, CHRDL2, CHRM4, CIMAP1B, CIMIP7,
CITED1, CLCA2, CLEC19A, CREB3L3, CRHBP, CSAG2, CSF1R, CTAGE1, CTSB, CXCL1, CXCL13, CYB5R2, CYP3A4, CYP4A22, DCAF12L2, DEGS1, DPRX, DUSP10, ECE2, ELAVL4, ELOVL3, EMC2, EPO, ERAP2, ETV3L,
FAM167A, FAM78A, FAP, FGF3, FGR, FRMPD1, FZD1, GALNT6, GARIN1A, GCC2, GCM2, GFI1, GFUS, GJD2, GLOD5, GLRB, GLRX5, GNG8, GPRC5D, GRAPL, HAO2, HBZ, HDHD3, HK3, HKDC1,
HMGCLL1, HPR, HRG, HS3ST6, HSD3B7, HSPB2, HSPB7, HTD2, IL24, IRX5, ITGAL, ITGB3, IZUMO3, JAML, KCNA1, KCNE1, KCNG3, KCNK3, KLHL17, LAMP2, LANCL2, LAPTM5, LDHAL6B, LMTK1, LMX1A,
LOC124901449, LORICRIN, LRG1, LY6L, LYVE1, MAG, MAP3K7CL, MFSD1, MFSD6L, MMEL1, MOG, MOS, MS4A6E, MTARC2, MUC1, MUC22, MYH7B, MYL12A, NCCRP1, NPAS4, NPFF, NRGN, NUTM2D, NXPE1, ODC1,
OR2A1, OR4N2, OR52A5, OXER1, PALMD, PBOV1, PCDHAC1, PCDHB8, PCDHGA4, PCP4L1, PENK, PGR, PIK3C2G, PPBP, PPP1R27, PRAP1, PRR22, PTGIR, PTGR1, PXDC1, RAET1E, REN, RGCC, ROBO4, RPL3L,
SAA2, SAA4, SCARF1, SCNN1G, SERPINE3, SH2D1A, SIK3, SIRPG, SKP2, SLC5A12, SLFN13, SLURP2, SLX1A, SMIM32, SNN, SPATA31H1, SPDYE2B, SPHKAP, SPINK13, SRGAP3, SSTR3, ST18, STMND1, STPG3, SULF2,
SULT2A1, SUPT20HL1, TAL2, TEAD3, TEX12, TEX48, TGM6, TIGD4, TLR7, TMEM132D, TMEM184A, TMEM42, TMPO, TMPRSS13, TNFRSF18, TNFSF4, TNS4, TPBGL, TTLL13, TUNAR, UBA7, UBQLNL, UCN, UROC1, WFDC1,
XNDC1N, XPO5, ZAP70, ZIC1, ZIC4, ZNF703

Silenced gene: IRGQ
